Organism: Homo sapiens
Source: CM4AI KOLF21J CRISPRi Gene Perturbation Atlas, Harmonizome

Up-regulated genes (243):
A1CF ABCB5 ABI3 ACSBG2 ACTB ADAMTSL5 ADORA2B AIPL1 AKR1B15 ALDOB ALOX15B AMD1 ANAPC2 ARL13A ASMT ATMIN ATP13A5 ATP6V0E1 ATP8B1 B3GALT6 B4GALT4 BAHCC1 BATF BCL2A1 BEST3
BTBD16 BTG4 C1orf87 C3orf22 C6orf58 C7 C9orf50 CALML6 CAMK2A CAPN14 CAPZB CBX8 CCDC38 CCDC42 CCNB3 CD101 CD86 CDH7 CDKN2B CEP72 CFAP157 CFAP47 CHRND CIRSR CLDN34
CLEC4D CLIP4 COL15A1 CPA4 CRABP1 CRH CRHR1 CRTC1 CRYBB3 CSTA CTSS CTXND2 CYGB CYP27B1 CYP27C1 DEFB108B DEPP1 DGAT2 DMBX1 DNAJC9 DNMBP DOK1 DRAM1 DRC1 DRC5
DSG3 EIF4E1B ELOA2 ETNPPL ETV7 FABP1 FGD2 FKBP6 FNDC1 FPR2 FRAT2 FUNDC2 GCKR GCOM1 GIPC3 GJA4 GJA5 GJA9 GJB1 GJD2 GPR21 GPR78 HAL HAMP HSF5
HTD2 HTR1B IAH1 IAPP IL3 INPP4B IRGM ITGAM ITIH2 ITIH6 IZUMO1 JAG1 KCNJ15 KCNRG KCTD4 KHDRBS2 KIAA1755 KLF9 KLK6 KPNA7 KRTDAP LCNL1 LDHAL6B LDHC LIX1
LMX1B LOC124906010 LRRC43 LY6L LYVE1 MAJIN MARK4 MDGA1 MESP1 MID2 MMP3 MOB3C MPL MTFR1L MTNR1B MTTP MYBPC1 MYH6 MYO15A NEBL NFRKB NKPD1 NLRC4 NOX1 NPFF
NPIPA9 NRN1 NSG2 NTS NUTM1 NXNL2 OPALIN OPRL1 OPTC OR14A16 OR2A14 OR2AG1 OR56A3 OR5H1 P2RX3 P3R3URF PABPC4 PDZK1 PLA2G2A PLA2G4D PLA2G4E POU3F1 PRB3 PRELP PROX2
PRTN3 PSME1 RAC3 RANGAP1 RAP2A RASSF10 RGPD3 RHOC RPL24 RPSA RTN3 S100Z SAPCD1 SCAND1 SCIMP SCIN SCNN1B SEL1L2 SERPINA11 SERPIND1 SIPA1L2 SIX3 SKA2 SLC22A14 SLC22A9
SLC38A9 SLC44A1 SLC5A1 SLC6A13 SLC7A3 SLX1B SMIM40 SNCG SPAG8 SPAM1 SPEGNB SPHK1 SPHK2 SPMIP10 SPRYD3 SSBP2 STRA8 SYNE1 TAPBPL TBC1D21 TBC1D26 TBC1D3L TEX26 TIPIN TJP3
TMC3 TMEM229A TMEM86A TMIE TNR TRARG1 TREML1 TRIM67 TRPV6 TSKS TUBGCP3 TVP23A TYROBP VCAM1 VTCN1 XCL1 ZMYND15 ZNF780A

Silenced gene: NR2C1
